Organism: Rattus norvegicus
Source: Enrichr library DrugMatrix
Set type: genes differentially expressed in rat or human cells and tissues after a compound
Resource: https://ntp.niehs.nih.gov/drugmatrix/

Up-regulated or higher (320):
Sar1b Pgrmc1 Kdelr2 Ca3 Rps11 Grhpr Cct2 Dnaja2 Rsl1d1 Gclm Rpl10a Hibch Vegfa Chmp5 Selenoh Vtn Cyp3a18 Lipc Eif2s2 Cdv3l1 Psmb3 Ufsp2 Acaa2 Aadac Mrpl16
Ptpn21 Pde6d Tbce Vdac3 Adh4 Hadh Gtf2h5 Hsd17b10 Med4 Usp18 Amacr Fh Serpina10 Lactb2 Akr1c3 Selenop Hypk Tbca Atraid Acsm2 Krcc1 Bckdhb Ldha Pgcka1 Psme1
Trap1 Btf3l4 Retreg1 Selenow Tcp1 Tceal8 Mtx2 Lypla1 Ephx2 Psma5 Tmt1a Ssb Mrpl11 Prdx4 Yipf5 Ivd Pbld1 Mdh2 Gnpnat1 Acsl4 Tmem256 Ppa1 Dusp11 Hspa8 Btf3
Pdcd6 Dpyd Mgat4b Mvd Prkd3 Cfap20 Nfe2l2 RGD1561181 Mcee Yipf1 Ugp2 Uba2 Fkbp11 Orm1 Nudt7 Mrpl43 Ehhadh Pnp Glrx3 Enpep Bri3 Sds Emc2 Chpt1 Alb
Acly Timm10 Bet1 Ciao2a Mat1a Unc5a Ufl1 Adora3 Ndufa5 Snrpel1 Anapc11 Amfr Cyp51 Fetub Rpl32 Ran Jade1 Enpp3 Gadd45a Adi1 Cyp7a1 Timm8a1 Tm9sf2 Pfdn5 Bnip3l
Cops4 Rnf128 Hnrnpm Rps6 Fmc1 Cd302 Rnls Havcr1 As3mt Sult2a1 RGD1564906 Mgmt Ugdh Atp5pb Atp5f1a Rps17 Plac8 Stmn1 Cdo1 Rps5 Brk1 Tmem126a Cxcl1 Rpl12 Npc2
Atp5po Smpdl3a Gc Sult1e1 Rmdn1 Rpsa Erap1 Scp2 SULT1C1 Gch1 Emc3 UGT1A6 Tspan12 Sdc2 Map2k5 Msmo1 Rab5if Cept1 Nme1 Apoa2 Nit2 Rps15 Snrnp25 Kat2b Ubl3
Rdh11 Rbp1 Erlin1 Hmgb1 Decr1 Ndufs6 Rps7-ps20 Dnase1l3 Pdcd6ip Rps3a Rbis Slc2a9 Rida Cpt1a Coq3 Hdip1 Npm1 Uqcrh Mrps35 Nqo1 Ndufs2 Rpl39 Mrps23 Commd6 Cyb5a
Cops9 Atp5f1c Ndufb11 Psmb4 Nlgn2 Ces1c Retsat Txn1 Hsd17b2 Naxd Cand1 Rps8 Eif3h Pxmp2 Ctbs Hspe1 Hadhb Hao2 Enpp2 Glod5 Otc Eif4a1 Ugt2b15 Tpd52l2 Aadat
Glul Cnn3 Cdc50a Pitrm1 Mrpl32 Rbbp7 Bola1 Lyplal1 Yrdc Atp5mf Aifm1 Ltap1 Smim26 Hint3 Hnrnpk Cox14 Mrps30 Atp5mc1 Sorbs1 Mpc1 Hprt1 Baat Rack1 Acox2 Rpl10
C4bpb Vps29 Rpl35a Plekhb2 Plaat3 Mtss1 Snrpa Washc3 Fahd2a Snx2 Rps20 Memo1 Trpm7 Gsta3 Rcl1 Sec23b Dram2 Eif2s1 Ccl6 Rab11a Luc7l2 Rheb C9 Prdx2 Apoc1
C18h18orf32 Cstb Spp2 Auh Acadm Selenof Lmbrd1 Nupr1 Acadl Uox Tmem14c Med21 Gsta2 Pdcd2 Use1 Wdr11 Fndc3a Acat1 Aldh6a1 Sub1 Smim7 Cox7b Txndc12 Popdc2 Akr7a3
Ang Ppcs Ddc Glyatl2 Calm2 Churc1 Mrpl53 Grpel1 Tmed7 Prdx1 Rnf139 Cox7a2l Spcs3 Acadvl Cyp2c6 Cmbl Kgd4 Eif4e Cpn1 Ak2

Down-regulated or lower (280):
Akr1d1, St3gal6, P4hb, Shmt2, Nrep, Pdia5, Eci3, Bud31, Gck, Dusp2, Psma4, Plbd2, Pttg1ip, Icam1, Hrg, Apoa5, Cisd3, Gckr, Slc22a7, Itih4, Pgap6, RGD1309362, Dcxr, RT1-Da, Gstm1,
Tat, Psmd3, Tsku, Chst10, Acsl1, Mogs, Gabarap, Cisd1, Sumo3, Psmg1, Pacc1, Babam2, Bmal1, Lrp6, Dhtkd1, Eef1b2, C1qb, Stac3, Furin, Cuta, Erp29, Abi1, Ccdc47, Cyp2f4, Capn15,
Col18a1, Stmp1, Nptxr, Gamt, Mgat3, Cp, Ddx6, Kmt2b, Ncln, Nr1h4, Masp2, Plpp3, Pck1, Acox1, Smim14, Ldhal1, Serping1, Cideb, Egfr, Eif4g2, Sdhb, Cyp1a2, Chka, Apoa1, Psmd4,
Rpl6, Copb2, Asic3, Nit1, Ghdc, Gbe1, Faap24, G0s2, Pccb, Pigr, Snw1, Kctd6, Tmbim6, Serpina3m, Cd74, Ftcd, Tob2, Kynu, Apoe, Mpnd, Lypla2, Fabp1, Adtrp, Arap1, Banf1,
Azgp1, Nfib, Cnot8, Emc10, Adh1c, Gk, Acads, Mst1, Ethe1, Nudt4, Slc16a1, Depp1, Gda, Adipor2, Fbxw5, LOC120101643, Perp, Fth1, Serpina11, Cyp2c11, Rbpms2, Rab29, Cbs, Nek7, Ndufb8,
Arhgef19, Idi1, Cyp2e1, Clp1, Mrps5, Cd14, Pmvk, C1qbp, Mrps24, G6pc1, Xpo7, C13h1orf115, Nt5e, Clpx, Ptprj, Guk1, Ap2m1, Sc5d, Ibsp, Mag, Mif, Rcbtb2, Coa5, Mgst1, Cth,
Srd5a1, Cxxc5, Pnrc1, Mpp1, Lamp1, Ndufb5, Diaph1, Pklr, Slc22a18, Pgam1, Agpat2, Rrp7a, Snx3, Psmd11, Abhd14b, Rnf8, Gjb1, Avpr1a, Ttc13, Notch2, Asgr1, Hmga2, Agt, C3, Cebpa,
Hsd17b6, Cyp2c22, Slc10a1, Abhd8, Itih3, Atp5mc2, Araf, Mrfap1, Uba3, Isca2, Hacl1, Insig2, Sert1, Pkdcc, Wdr83os, Rnase4, Serpind1, Pecr, Micos10, Sigmar1, Stard10, Slc6a13, Psmb7, Wbp2, Atp6ap2,
Ltbp4, Osgin1, Rnf10, Ei24, Sparc, Pon1, Stap2, C1qc, Serpina3c, Smpd1, Ctsc, Dgat2, Fabp7, Gnmt, Reep6, Hp, Kcna2, Slc25a25, Comt, Ppp2r1b, Cdh17, Dmgdh, Abcc6, Znrf1, Tubb4b,
Akr1a1, Mrpl52, Ndufs7, Tgm2, Slc34a2, Ppp1r3c, Smad5, Nsdhl, Trim28, C1qa, Ninj1, Dapk1, Helz2, Tln2, Rps19, Lman1, Cyp3a23-3a1, Ahcy, Hspa5, Laptm4b, Atp5mc3, S100a16, Ctdsp1, Slc27a2, Bsg,
Csrp1, Cyp4f6, Proc, Clu, Fads1, Raly, Apcs, Srsf5, Ssna1, Plg, CES5, Copz1, Pdia3, Pabir1, Ctsh, Prph, Sod1, Bms1, Pah, Fcgrt, Tmem205, Taldo1, Inhbe, Atp5f1d, HSD3B,
Serpina3n, Xylb, Med1, Lcat, Rmnd5a

Set: Nateglinide-625 mg/kg in CMC-Rat-Liver-1d
